LJP005 A375 24H-GSK-1059615-0.37
Homo sapiens, Enrichr library LINCS L1000 Chem Pert

Set type: genes differentially expressed after treatment with a drug or compound
Resource: https://clue.io/

Up-regulated or higher (55):
- ASPN (asporin)
- CAV1 (caveolin 1)
- CCN2 (cellular communication network factor 2)
- CD93 (CD93 molecule)
- CDKN2A (cyclin dependent kinase inhibitor 2A)
- CIAO3 (cytosolic iron-sulfur assembly component 3)
- COL15A1 (collagen type XV alpha 1 chain)
- COL1A2 (collagen type I alpha 2 chain)
- COL3A1 (collagen type III alpha 1 chain)
- COL5A2 (collagen type V alpha 2 chain)
- CYP1B1 (cytochrome P450 family 1 subfamily B member 1)
- DEPTOR (DEP domain containing MTOR interacting protein)
- ELF3 (E74 like ETS transcription factor 3)
- FBN1 (fibrillin 1)
- FLRT2 (fibronectin leucine rich transmembrane protein 2)
- GALNT7 (polypeptide N-acetylgalactosaminyltransferase 7)
- GREM1 (gremlin 1, DAN family BMP antagonist)
- GSDMB (gasdermin B)
- GSN (gelsolin)
- H2BC5 (H2B clustered histone 5)
- HIGD2A (HIG1 hypoxia inducible domain family member 2A)
- HLA-DQA1 (major histocompatibility complex, class II, DQ alpha 1)
- HOOK2 (hook microtubule tethering protein 2)
- IFI6 (interferon alpha inducible protein 6)
- IGL (immunoglobulin lambda locus)
- IRS2 (insulin receptor substrate 2)
- LIMCH1 (LIM and calponin homology domains 1)
- LUM (lumican)
- MARCKS (myristoylated alanine rich protein kinase C substrate)
- MDK (midkine)
- MFAP5 (microfibril associated protein 5)
- MTMR11 (myotubularin related protein 11)
- MVP (major vault protein)
- MXRA5 (matrix remodeling associated 5)
- MYL9 (myosin light chain 9)
- ORAI3 (ORAI calcium release-activated calcium modulator 3)
- PDGFC (platelet derived growth factor C)
- PLCB4 (phospholipase C beta 4)
- POSTN (periostin)
- PRAME (PRAME nuclear receptor transcriptional regulator)
- PYCARD (PYD and CARD domain containing)
- RALGDS (ral guanine nucleotide dissociation stimulator)
- RGS5 (regulator of G protein signaling 5)
- ROBO1 (roundabout guidance receptor 1)
- SAT1 (spermidine/spermine N1-acetyltransferase 1)
- SCGB2A1 (secretoglobin family 2A member 1)
- SEMA3C (semaphorin 3C)
- SH3BGRL (SH3 domain binding glutamate rich protein like)
- SULF1 (sulfatase 1)
- TAGLN (transgelin)
- THBS2 (thrombospondin 2)
- TPM2 (tropomyosin 2)
- VCAN (versican)
- WDR45 (WD repeat domain 45)
- ZNF532 (zinc finger protein 532)

Down-regulated or lower (39):
- AMD1 (adenosylmethionine decarboxylase 1)
- ANP32E (acidic nuclear phosphoprotein 32 family member E)
- AQP3 (aquaporin 3 (Gill blood group))
- BNIP3 (BCL2 interacting protein 3)
- CDC25A (cell division cycle 25A)
- CDC42 (cell division cycle 42)
- CLU (clusterin)
- CSTA (cystatin A)
- DHRS2 (dehydrogenase/reductase 2)
- DKK1 (dickkopf Wnt signaling pathway inhibitor 1)
- DTL (denticleless E3 ubiquitin protein ligase adapter)
- DUSP3 (dual specificity phosphatase 3)
- ENO1 (enolase 1)
- FABP5 (fatty acid binding protein 5)
- FGFR3 (fibroblast growth factor receptor 3)
- GINS2 (GINS complex subunit 2)
- GLDC (glycine decarboxylase)
- GPM6B (glycoprotein M6B)
- GTPBP8 (GTP binding protein 8)
- HIGD1A (HIG1 hypoxia inducible domain family member 1A)
- HSPH1 (heat shock protein family H (Hsp110) member 1)
- JPT1 (Jupiter microtubule associated homolog 1)
- KRT5 (keratin 5)
- LTF (lactotransferrin)
- MLLT11 (MLLT11 transcription factor 7 cofactor)
- MT1E (metallothionein 1E)
- MT1F (metallothionein 1F)
- MT1M (metallothionein 1M)
- MYBL2 (MYB proto-oncogene like 2)
- PDZK1 (PDZ domain containing 1)
- PTBP3 (polypyrimidine tract binding protein 3)
- S100A2 (S100 calcium binding protein A2)
- SFN (stratifin)
- SLA (Src like adaptor)
- SLC1A3 (solute carrier family 1 member 3)
- SLC43A3 (solute carrier family 43 member 3)
- SRSF3 (serine and arginine rich splicing factor 3)
- SRSF7 (serine and arginine rich splicing factor 7)
- TYMS (thymidylate synthetase)
